Set: CRCGN016_MCF10A.TP53.M_24H:J02
Species: Homo sapiens
Database: Harmonizome dataset Carcinogenome Chemical Perturbation Carcinogenicity Signatures
Description: tiabendazole 33.82 um perturbation at 24 h in MCF10A.TP53.M (Carcinogenome)
Set type: small molecule perturbation
Association: gene-small molecule perturbation associations by differential expression of gene following small molecule perturbation
Measurement: gene expression by L1000 assay

Increased expression (28):
ST6GALNAC2, KDM5D, CASP2, DDX3Y, PMM2, EIF1AY, HYOU1, USP9Y, UTY, TIMM22, WDR76, ZFY, HTD2, PDLIM1, CADM1, PRKX, CNRIP1, AURKB, WASHC5, DUSP11, TARS2, COQ8A, MMP2, GJD3, NLGN4Y,
FGFR4, VPS72, SOX11

Decreased expression (24):
- RPIA (ribose 5-phosphate isomerase A)
- TES (testin LIM domain protein)
- CCNB1 (cyclin B1)
- IGFBP7 (insulin like growth factor binding protein 7)
- SMC1A (structural maintenance of chromosomes 1A)
- NOSIP (nitric oxide synthase interacting protein)
- COG2 (component of oligomeric golgi complex 2)
- COTL1 (coactosin like F-actin binding protein 1)
- CLTB (clathrin light chain B)
- TIMM9 (translocase of inner mitochondrial membrane 9)
- CD320 (CD320 molecule)
- ATF5 (activating transcription factor 5)
- C1QBP (complement C1q binding protein)
- CCDC86 (coiled-coil domain containing 86)
- KDM5C (lysine demethylase 5C)
- MARCKSL1 (MARCKS like 1)
- NUP88 (nucleoporin 88)
- CNDP2 (carnosine dipeptidase 2)
- PUDP (pseudouridine 5'-phosphatase)
- UBA1 (ubiquitin like modifier activating enzyme 1)
- LOC124905557 (eukaryotic translation initiation factor 1A, X-chromosomal)
- MAP4K4 (mitogen-activated protein kinase kinase kinase kinase 4)
- EFHD2 (EF-hand domain family member D2)
- FUT3 (fucosyltransferase 3 (Lewis blood group))
